Circular Low-Glucose-Treated Mia Paca-2 GSE121596 1
Homo sapiens, Enrichr library RNAseq Automatic GEO Signatures Human

Study: GSE121596
Set type: genes differentially expressed between conditions of a GEO RNA-seq study

Up-regulated or higher (250):
TNPO3 FNDC5 ZC3H4 HJURP PPP1R10 RNF207 PPARGC1B ZNF304 FBXL18 AC068279.3 FAM20A ZSCAN25 DDX11L9 ASB13 CENPO MICAL1 PIGM LPCAT1 ADORA1 PHLDB1 CARD10 COA7 RGS3 PHF23 KCTD15
CDCA4 VAMP1 AC097374.2 POLR2D DNAH17 CHD5 CCNE2 NOTCH3 TAF1D SERPINB9 MTG2 ZNF26 AKR1C2 PRMT2IP ZCCHC2 NCOA5 FAM229A WDR33 GINS2 KIF7 TTI1 TRA2B JAG2 MT-ND5 CASP2
KRT15 RHBDD3 IL18BP ZNF300 CUZD1 LTBP2 TAOK2 SPRY1 CHORDC1 PSMG4 MT-CYB KCNJ12 NCF1 PARD6G TPTE2P2 TNFRSF10D ZNF671 MC1R AL049829.1 RPL32P3 RSRP1 CCND1 KLHL42 BORCS8 UBAP1L
DNAAF9 TELO2 AMZ1 FZD8 CGAS DIDO1 IRF7 MRM1 TTC12 SIGLEC16 H3C6 TMLHE GOLGA8J FAXDC2 MKI67 TLR7 CBX8 OSR1 MBD1 SIX1 KLC1 NUTM2G PURB ENC1 PPIF
EEPD1 MAK DDX55 LAMA5 E2F3 ZBED1 B4GALNT3 MAP10 TICRR RP11-159D12.5 TBC1D2 RP11-1070B7.1 SH3TC2 GTF3C4 FOXC1 H2BC20P FOXD4L5 MACROH2A1 GEMIN4 CCNF GPRASP2 KLHL29 PPAN-P2RY11 TAF5L FBXO5
NEURL1B AFG2B KLHL25 DGCR8 RPTOR RHBDF1P1 PTX3 LZTS1 URGCP PCYOX1L SLFNL1 FEN1 CIP2A BCOR ZNRF1 CTC-281F24.5 ZNF530 HEXIM1 HAS3 ATG16L2 GRIN2C YJEFN3 RBM14 ZFP30 LONRF2
UBE2G2 GPATCH4 MAP6D1 TBC1D29P YPEL4 E2F2 AC004980.7 IL9RP3 NRARP NUDT19 SNX18P3 GPRASP1 CCDC137 NTN3 MC2R NKX2-5 ANKRD18B C21orf58 AC007040.11 H3C12 KLHDC4 CDK12 SRSF2 EPHA4 FJX1
DSTYK MEX3A TRIM58 ELFN2 GTF2H2B NPIPB3 IFNAR2 GPR157 DLK2 KIAA1614 ZNF551 ASPNAT RNF145 CSTF2T HSPA1A CLCN2 POLA2 ATP11A CECR2 ALKBH4 TP53RK CBX2 H3C1 TMEM201 HNRNPH1
NUTM2A DNMT3A AMER1 ALX4 ZNF724 DCLRE1B H3C13 SPDYE10 ZNF740 CCDC71 MORN1 CHRFAM7A P2RY2 MAPK11 AHDC1 CH17-431G21.1 NUTM2B CDCA8 HSPG2 FSCN1 RP11-392E22.9 SLC25A29 EME1 CCDC142 ZNF488
GNB3 TNRC6A TFAP2A CTC-432M15.3 SYNM SLX9 RBMX CAPN12 H2AC4 AC145212.2 THEMIS2 RAB39A MINDY4 GNRHR2 MYEOV CDC25A SPRN MT-ND4L SNX18 BBS5 RAB7B SPATA46 MT-ND6 TCF7 LIME1

Down-regulated or lower (250):
AC243687.1, ADIRF, ADRB2, AKR1B10, AL022067.1, ANKRD12, ARHGAP12, ASNS, ATF3, ATF4, ATP5F1C, ATP6V1G1, ATRAID, ATXN10, BACH1, BBC3, BBS9, BCL6, BHLHE40, BLOC1S5-TXNDC5, BRAP, BRI3, CARS1, CCDC91, CCN1,
CCN2, CCNG2, CD9, CDK8, CDKN1B, CEBPB, CH507-42P11.8, CHAC1, CHMP1B, CITED2, CLDN4, CLTA, COX5A, CPSF6, CREBRF, CSRNP1, CSTB, CXCL8, DDIT3, DDIT4, DEDD2, DKK1, DUSP2, DUSP5, DUSP8,
DYM, EFNA1, EGR1, EGR2, EGR3, EGR4, EIF1, ELL, EPS15, ERRFI1, ETFA, FAM169A, FBXL5, FCHO2, FDFT1, FIP1L1, FLCN, FMC1-LUC7L2, FOS, FOSB, FRAT1, FRMD6, FTH1, GAB2, GABARAPL1,
GALK2, GARS1, GJB3, GLRX, GNE, GNS, GOLGA2, GOLPH3, GPHN, H1-0, H2BC10, H4C6, HADHB, HBEGF, HERPUD1, HIBADH, HMOX1, IER3, IRF2BP2, IRS2, JUNB, JUND, KDM6B, KIF18A, KLF10,
KLF15, KLF2, KLF4, KLF6, KLHL2, KLHL24, KLK10, LIF, LRBA, LRRC37A2, LURAP1L, MAFF, MAFG, MAFK, MAP1LC3B, ME1, MEF2D, MIDEAS, MNT, MOAP1, MRPL42, MSANTD3-TMEFF1, MSH3, MT1X, MT2A,
MTRNR2L12, MXD1, MYC, MYT1, NAB2, NCOA1, NDRG1, NECTIN3, NOCT, NOL7, NPC2, NR1D1, NR1H2, NR4A1, NUP54, NYAP1, OMA1, OPTN, OS9, OSER1, OSGIN1, PARD3, PCMT1, PCMTD1, PER1,
PHKB, PHLDA1, PIM1, PIM3, PLK3, PPARG, PPM1B, PPP1R15A, PRDM10, PRDX4, PRELID2, PSEN1, PSMC1P1, PTBP3, PTPN22, PTPN4, PTPN9, PTPRH, PUM2, RAB3IP, RANBP9, RBAK-RBAKDN, RHBDD1, RHPN2, RNF111,
RNF13, RNF181, RNF19B, RP11-1023L17.1, RP11-111K18.1, RP11-1415C14.3, RP11-474G23.1, RPS28, RRAGC, RUSC2, S100A2, S100A6, S1PR3, SARS1, SAT1, SATB1, SATB2, SAV1, SEPTIN10, SERF2, SESN2, SGK1, SH2D5, SHOC2, SIAE,
SLC17A5, SLC25A25, SLC2A3, SLC35D2, SLC38A2, SLC4A7, SMG1P5, SNX25, SNX6, SPECC1, SPG21, SPINT2, SPRY2, SQSTM1, STK39, STMP1, STX3, TAGLN, TASP1, TBCEL, TGIF1, TM4SF1, TMBIM1, TMCC1, TOLLIP,
TRIB1, TRIB3, TRIM8, UBALD1, UBC, UBE3D, URI1, USP25, VAPA, VEGFA, VMP1, VRK1, VRK2, XBP1, YPEL2, ZBTB22, ZCCHC7, ZFAND6, ZFP36, ZFP36L1, ZFYVE1, ZNF148, ZNF266, ZNF536, ZRANB1
